CSK knockdown 96h PC3
Homo sapiens, Enrichr library L1000 Kinase and GPCR Perturbations

Set type: genes differentially expressed after knockdown, knockout, mutation or overexpression of the named gene
Resource: https://clue.io/

Up-regulated or higher (300):
ACOX1, ACR, ADARB2, ADCY2, ADGRG3, AJAP1, ANXA9, APIP, ARHGEF2, ASCC1, ASCL3, ATP2A1, ATP2B3, ATXN2L, ATXN8OS, B3GALT1, BAIAP2L2, BCL2L2, BCL9, BIN3-IT1, BMP8A, BPHL, BTBD7, C13ORF41, C22orf46P,
CABP1, CACNG2, CACNG5, CAMK1G, CAMK2A, CAMSAP1, CAPN3, CASP9, CBLIF, CBY1, CCDC177, CCDC57, CCDC87, CCT8, CEACAM3, CELF3, CERS6, CFTR, CHML, CHRNG, CIITA, CLCN4, CNKSR2, CNTNAP3B, COX7A2,
CRBN, CRHR1, CST2, CTNNA3, DAB1, DIAPH2-AS1, DKK2, DLG2, DLG4, DLGAP2, DMPK, DNAJC28, DOC2A, DSTYK, DYNC1LI2, ECEL1, EDN1, EFR3B, ELK1, ELSPBP1, EPB41L5, EPM2A, EPRS1, ERCC5, ERICH1,
ETAA1, EXTL1, FABP5, FAIM, FAM204A, FCF1, FLJ11710, FLJ20712, FOXJ2, FRMPD4, FSTL4, GABRQ, GAD2, GFRA2, GJA9, GJC1, GLI2, GLP2R, GPKOW, GPR75, GRB10, GRIN1, GYS2, H2AC16, H2AC8,
H2BC13, H4C8, HACL2, HCN4, HIF1AN, HPCAL4, HR44, HTR1B, HTR2A, HYAL3, IGHV5-78, IL15RA, IL23A, ING4, INHBB, INO80D, INTS3, ISG20, JPH3, JRK, KALRN, KCNA2, KCNJ5, KCNK2, KCNQ3,
KCNV1, KCTD15, KIR2DL1, KLHL24, KLHL28, KLHL35, KPNA1, KRT24, KRT35, L3MBTL1, LARGE1, LGALS13, LGALS8, LIMCH1, LINC01587, LINC02249, LIPA, LMTK1, LOC100131825, LOC100294145, LOC729164, LONRF3, LPIN1, LRCH1, LRP6,
LY6G6E, MAL, MAMLD1, MAP2K5, MAP3K13, MAP3K19, MC3R, MC5R, MINK1, MLLT10, MMP27, MPPED1, MTM1, MTMR10, MYH1, MYL10, MYOM2, N4BP1, NEUROD2, NEUROD4, NEUROD6, NFATC3, NFKB2, NGF, NOD1,
NPFF, NPHP1, NPHP4, NPVF, NRL, NXPH3, OLFM1, OPRK1, OPRM1, OR1A2, OR3A2, OR3A3, OR7A5, P4HB, PABPC1, PACC1, PAM16, PAPPA2, PCDHB11, PCDHB3, PCDHGA8, PDCD6, PDGFB, PDHX, PDK2,
PEX5L, PHGDH, PIN4, PITX3, PKNOX2, PLA2G2E, POLH, POLR1D, PPEF1, PPWD1, PRDM11, PREX2, PRUNE2, PRY, PSCA, PSG1, PSG7, PSG9, PTCH2, RAPGEF3, RASL11B, RBMY2FP, RBP3, RCVRN, REPS1,
REST, RFPL1S, RNASEL, RNF208, RNPS1, ROBO4, ROCK2, RP2, RPA4, RPL10L, RPL12, RPL29, RPL3, RPL7, RPS3A, S100A7, S1PR4, SEMA7A, SEMG1, SIK2, SLC24A2, SLC25A10, SLC25A16, SLC25A6, SLC2A4,
SLC30A4, SLCO1A2, SMAD5-AS1, SMC3, SMG6, SNORA21, SSTR2, SSTR3, STXBP5L, SUSD4, SYF2, TAAR3P, TASP1, TBR1, TFAP2A, TFAP4, THYN1, TIAL1, TMC7, TMEM186, TPT1, TRA2A, TRAPPC11, TRHR, TRIM62,
TRMO, TRMT44, TRPV5, TSPY1, TTC23, TTLL5, TULP1, UBA52, UBE2D4, UFL1, UNC45A, USP2, USP3, ZBTB3, ZIM2, ZMYM2, ZNF132, ZNF277, ZNF286A, ZNF451, ZNF518A, ZNF613, ZNF695, ZNF701, ZNF711

Down-regulated or lower (300):
MAGEB3 RAP2B RPLP0 SERGEF ELK4 CCNB1 CASKIN2 RPS19 SLC30A1 MCPH1 SLC18A1 EPHB2 SLC9A3 FGF23 SLC30A5 NACA2 TYMS PRKD2 H2AP PPA2 BCCIP CEP162 THPO GGA2 ENOX2
BARX2 PHF7 RUVBL2 PRM1 NIPSNAP1 GNGT1 ATP13A2 ENOPH1 F2RL3 GDNF POLR2I DPF2 MST1L ASMT NIN STUB1 KCNH6 RBM26 PIDD1 CADPS RASSF8 RRP8 NDUFA2 COLEC10 CFAP70
PRODH2 SLC18A3 PSMD2 NDUFB1 RRP1B MRPS18C HEXA-AS1 TXN2 CLCC1 ACTB POU6F1 IMPG2 DNAJC11 RWDD2A CTDNEP1 ADCY10 RIPK1 CPNE3 DDX17 ELAC1 MAP3K20 ZNF80 FETUB MLEC TBX10
COQ4 SMYD5 NUP85 OR7E24 NR2F6 SEMA3D SCAND2P GART EEF1A1 CFAP46 XPO1 ARHGAP1 BMPR1B GYPE STX6 IFT54 HNRNPA3P1 IRGC CFAP43 IL9 TNKS XIST ARF1 ZNF442 NOC2L
CTDSPL RUNX1 GRK6 HEATR1 CABIN1 ASNSD1 G3BP2 AEN PRAMEF12 ADGRF1 SUPT5H TMEM164 WWP2 PRDM9 HNRNPA0 TRAIP KCNK13 ZNF410 HERC3 FAM76A PF4V1 CEP83 CNBP IPO4 TCOF1
PTTG2 MEA1 ERI3 ELP6 ONECUT1 DNAI7 TMCO1 ZNF440 ACTL7A TTC38 PDK1 HEMK1 ADPGK CLIC4 FER TCP11 PCDHA2 ACTL7B LOC100506571 PDCD2 DUS2 CT62 UNC93A PPP1R3A FKBP6
GYPA ATXN7L1 ADGB ARHGAP11A NXT1 CCDC86 PUF60 KPNB1 DHRS7 TOMM70 FAM66D INVS NOL10 GRK4 SRM PDLIM2 KDSR NFKBIB NRF1 DCLK2 HS3ST3B1 GALR2 RFPL3S ZNF710 MAGEB4
CCDC33 MILR1 ANKMY1 CMKLR1 ANKS1B SKIC3 PBX2 PSTPIP1 MAPK4 GPR45 UNC93B1 SPATA31F2P HJURP OR2F1 RAPGEF1 COMMD4 NPEPL1 FOXL1 RPS6 LINS1 LPAL2 LINC00837 MYH15 H3-3B HABP4
GRN EXOSC1 MINAR1 DMAC2 TRBV10-2 IFNA8 ACHE SP2 PARP1 TTC22 ODF1 ZSCAN5A HNF4A CYLC2 CATSPERZ RNPEPL1 GFRA3 TEX12 DLX6 CLEC1B RPL23AP53 RFX3 ZNF207 TBX5 C2CD5
SLC35H1 CSK IFNA6 AKAP4 RPL3L DCTD LZTS1 SUMO3 PCDHB17P TMOD2 CENPI LRFN4 PRKACG POLA1 SOX1 SOX30 NCR1 HMG20A KLHL1 OXA1L SNX24 NCLN PIWIL1 ZC2HC1C NOS3
AKAP10 FASTKD4 DTX2P1-UPK3BP1-PMS2P11 FIS1 SLTM ZNF355P DUX4L8 CTLA4 SYCP1 WDR25 MYL7 KRT37 LOC100507164 ADAM3A GNAI2 NTRK1 LYN PDC NFYA CYLC1 PFKFB4 CLDND1 INTS15 TSPAN4 SURF2
MADCAM1 AMELY LORICRIN RITA1 ZNF749 FRS3 FKRP PCDHGB6 CENPB ANP32CP XYLB TADA2A NRIP2 PHTF2 BRDT VPS41 QSER1 TSSK1B KLK15 EXOG RERE PRPS1L1 CD302 NF2 PPIA
